Organism: Homo sapiens
Source: Enrichr library LINCS L1000 Chem Pert
Set type: genes differentially expressed after treatment with a drug or compound
Resource: https://clue.io/

Up-regulated or higher (52):
- AAMDC (adipogenesis associated Mth938 domain containing)
- AKR1C1 (aldo-keto reductase family 1 member C1)
- AKR1C2 (aldo-keto reductase family 1 member C2)
- AKR1C3 (aldo-keto reductase family 1 member C3)
- ALDH5A1 (aldehyde dehydrogenase 5 family member A1)
- ANXA4 (annexin A4)
- ARMCX2 (armadillo repeat containing X-linked 2)
- ASPH (aspartate beta-hydroxylase)
- ATP1B1 (ATPase Na+/K+ transporting subunit beta 1)
- C3 (complement C3)
- CA12 (carbonic anhydrase 12)
- CA2 (carbonic anhydrase 2)
- CADM1 (cell adhesion molecule 1)
- CARMIL1 (capping protein regulator and myosin 1 linker 1)
- CD44 (CD44 molecule (IN blood group))
- CELSR1 (cadherin EGF LAG seven-pass G-type receptor 1)
- CEP15 (centrosomal protein 15)
- CFB (complement factor B)
- CYP1B1 (cytochrome P450 family 1 subfamily B member 1)
- DAB2 (DAB adaptor protein 2)
- DUSP6 (dual specificity phosphatase 6)
- FEZ1 (fasciculation and elongation protein zeta 1)
- FLRT3 (fibronectin leucine rich transmembrane protein 3)
- GPX2 (glutathione peroxidase 2)
- HACD1 (3-hydroxyacyl-CoA dehydratase 1)
- ITGBL1 (integrin subunit beta like 1)
- JAG1 (jagged canonical Notch ligand 1)
- LGALS3BP (galectin 3 binding protein)
- LTF (lactotransferrin)
- LXN (latexin)
- MAGED1 (MAGE family member D1)
- NQO1 (NAD(P)H quinone dehydrogenase 1)
- NTS (neurotensin)
- OSBPL10 (oxysterol binding protein like 10)
- PDGFC (platelet derived growth factor C)
- PON2 (paraoxonase 2)
- RAB40B (RAB40B, member RAS oncogene family)
- RFX5 (regulatory factor X5)
- ROBO1 (roundabout guidance receptor 1)
- SERPINA3 (serpin family A member 3)
- SERPINE2 (serpin family E member 2)
- SFTPB (surfactant protein B)
- SIRPA (signal regulatory protein alpha)
- SNAP25 (synaptosome associated protein 25)
- SPATA20 (spermatogenesis associated 20)
- SPINK1 (serine peptidase inhibitor Kazal type 1)
- SRPX (sushi repeat containing protein X-linked)
- SYBU (syntabulin)
- TBC1D9 (TBC1 domain family member 9)
- TGFBR2 (transforming growth factor beta receptor 2)
- TST (thiosulfate sulfurtransferase)
- UGDH (UDP-glucose 6-dehydrogenase)

Down-regulated or lower (42):
ACKR3 ALDH1A2 ANP32E AQP3 ASPM AURKB BARD1 BIRC5 CCNA2 CCNF CDC25A CDCA3 CENPA CEP55 DERA DLGAP5 ESPL1 FOXM1 HERC5 HMGB1 HMGB2 HOXB7 HOXC10 IFI44L KIF4A
KRAS KRT15 LMNB1 MAGEA3 MKI67 MYBL2 NKG7 PGAM1 PI3 PLCB3 PLK1 PTMA SATB1 TOP2A UBE2S USP1 YKT6

Set: LJP006 A549 24H-palbociclib-0.12
